Gene set: Picolinic-Acid
Species: Homo sapiens
Database: Enrichr library LINCS L1000 Chem Pert Consensus Sigs
Set type: genes differentially expressed after treatment with a drug or compound
Resource: https://maayanlab.cloud/sigcom-lincs/#/Download

Up-regulated or higher (244):
ACP5, ACSL3, ACSL5, ACTA2, ACTN1, ADD3, AHCY, AK4, ALDH2, ALDH3A1, ANPEP, ANXA1, AOC1, AP2B1, APBB2, APOC2, APOM, AQP1, AQP9, ARL3, ARPP19, ASH2L, B2M, BAMBI, BCL2A1,
BHLHE40, BHLHE41, BIN1, BMP4, BPHL, BST2, C5AR1, CAP2, CAPG, CAST, CCDC47, CCNB2, CCND1, CD44, CDC14B, CDC42EP4, CDKN1B, CEACAM1, CENPF, CETN2, CFB, CHCHD2, CIAO3, CLMN, CLU,
COL18A1, COL5A2, COL6A3, COX7B, CPS1, CRABP2, CRIP2, CRYL1, CRYM, CXCL14, CXCL2, CXCL3, CXCL5, CXCL8, CYP1B1, CYP46A1, DACH1, DDX42, DEFB1, DKK4, DNAJB1, DPH2, ECHDC2, EFNB2, EGF,
EIF2S3, EIF5A, EMP1, EMX2, ENC1, EPHA4, EPHX1, ESD, ESR1, ETNPPL, FAIM, FAM171A1, FN1, FXR1, GABRP, GALNT1, GDF15, GEM, GFAP, GGH, GLUL, GPI, GPR183, GPX2, HAT1,
HERC6, HEY1, HFE, HIVEP2, HNMT, HNRNPH2, HPRT1, HSPD1, IDH2, IFI44, IFI44L, IFI6, IFIH1, IFIT1, IFIT3, IFITM1, IFITM2, IFITM3, IGFBP2, IL1RN, IMPDH2, ITGB1BP1, JAG1, KIF14, KRT5,
LAPTM4B, LDLRAD4, LGALS1, LGR5, LIMS1, LRRC17, LRRFIP1, LSM5, LTBP1, LY75, LYPD1, MCUR1, MECOM, MEIS2, MGP, MICAL2, MLC1, MLF1, MMP12, MMP7, MMP9, MNAT1, MRPL58, MRPS16, NDC1,
NFIB, NFKB2, NME4, NOTCH1, NPM3, NRIP3, NTRK2, NUP85, NUSAP1, OAS1, OAS2, OAS3, OAT, OAZ2, ODAM, OLFM4, P4HA1, PABPC4, PBK, PBLD, PCCA, PCK1, PCLAF, PDPK1, PEG3,
PHLDA1, PIR, PLAU, PLAUR, PLGRKT, PRDX3, PRKAR1A, PROM1, PRPF4, PTPRK, PTX3, QPCT, RAD23B, RBP1, REG1A, REG3A, RELB, RGS20, RGS4, RNASE1, RNF167, RNF43, RNH1, S100A10, SCG5,
SCML1, SERPINI1, SIRT3, SIX1, SLC25A14, SLC38A6, SLC44A4, SLC4A4, SLC5A6, SMAD1, SMARCA1, SMC1A, SMC2, SNRPG, SOBP, SOX9, SPARCL1, SPP1, SRGN, SULF1, SULT1C2, TAC1, TALDO1, TBC1D8, TCEAL9,
TFDP2, THBS1, TM4SF1, TNFAIP3, TNFSF10, TPD52, TRPS1, TRPV2, TSC22D1, TSPAN8, TUBA1A, TXN, TXNDC9, UBE2C, UCHL1, UTP14A, XPNPEP1, ZBTB10, ZNF189

Down-regulated or lower (244):
MET, GZMA, TGFBR3, SFTPD, ITPR3, KRT19, ICAM1, SOX10, SHC1, HLA-DPB1, ASS1, DDX3Y, PAFAH1B1, PNKP, CRYAB, KCNMB4, SLC38A2, LYPD3, RBM6, RPS4Y1, RABEP2, ZEB2, CEACAM6, DHRS9, PTGER4,
HSD17B2, RARRES2, MTCL1, FABP6, S100P, ADARB1, TENT4A, NPTX2, FUT1, RAP1GAP2, DSE, GREM1, IKZF1, ADH1B, SRD5A1, PLEKHM1, NELL2, SERPINA5, PID1, CYFIP2, ERBB3, EEF1A2, ACSL1, TMEM45A, P2RX5,
WASF1, GRK5, INA, CXCL9, GAL, CCDC86, STK10, SLC19A2, CHRDL1, TMSB15A, HLA-DQB1, MAGEA3, FOXF2, GPX3, OPN3, HSPB8, AOX1, MGAT2, CAV1, DKK2, CAV2, C1QB, WFDC1, HPGD, SFRP1,
TRIB3, USP9Y, WTAP, ACADVL, CD55, ADRB2, EIF1AY, GCH1, SLC7A5, AIM2, LPCAT1, MEST, EXOSC4, PLXNB2, HOMER3, NDUFS6, ITIH5, CADM1, CYP26B1, PTPN13, P2RX1, OSBPL10, SLCO4A1, SFTPB, NKG7,
VNN1, ESRP2, MAGEA12, FERMT2, IFI16, ENOPH1, TFAP2C, RHOF, LAMA4, SLC6A8, VEGFA, SLPI, CITED2, GPR17, IRS2, CACNA2D2, ADCY9, NEFH, GNAI1, DUSP1, SLC38A1, FLRT3, TMEM176B, APMAP, MXRA5,
HK2, CPE, DENND1B, NRIP1, TXNIP, STUB1, CCL5, HOPX, CCN1, PTS, RBM34, IGF2BP3, CCR2, P3H2, KRT7, COBL, LCP1, GDPD5, IGF1, AEBP1, HLA-DPA1, HSPA8, HLA-DRA, NDRG1, HMGCS2,
YWHAE, ZBED2, NFATC3, BMP2, TNNC1, CHAC1, RRAD, PTTG1IP, DCN, XYLT1, ANK2, KDM5D, TYRO3, SLIT2, HYOU1, UPK3B, INHBE, RHOBTB3, TAX1BP3, BYSL, IL32, CFH, KHDRBS3, STX3, INSR,
RGS16, DTX4, FEZ1, PSCA, RND3, C1QA, CHIC2, MFAP4, GZMH, PIEZO2, KRT8, BEX1, NIT1, CBS, CLCA4, STAM, PLA2G2A, HLA-C, HEATR1, ST6GALNAC5, TGFBR2, CNPY3, EHD3, GBP2, EPB41L3,
ATP8A1, CREB1, DDR2, SLC26A2, CCNE2, TUBB2B, S100A12, ANOS1, TFF1, RETREG1, AMOTL2, FBLN1, C1R, SLC1A1, AKAP12, TSPAN13, AKR1C2, RCAN1, POGK, MAGEA6, MMP1, MS4A6A, FGG, NID1, FHL1,
CDH1, NGDN, EXT1, PMM2, CYP26A1, HACD1, SERPINE2, MUC1, ADGRG2, ZFPM2, EGFL6, SNX7, PPL, REEP1, GAS7, CD8A, UBE2Q1, PDGFRA, SVEP1
